# FBXW7

Organism: Homo sapiens
Source: Harmonizome dataset LINCS L1000 CMAP CRISPR Knockout Consensus Signatures
Set type: gene perturbation
Association: gene-gene associations by differential expression of gene A following perturbation of gene B
Measurement: gene expression by L1000 assay

F-box and WD repeat domain containing 7, E3 ubiquitin protein ligase. This gene encodes a member of the F-box protein family which is characterized by an approximately 40 amino acid motif, the F-box. The F-box proteins constitute one of the four subunits of ubiquitin protein ligase complex called SCFs (SKP1-cullin-F-box), which function in phosphorylation-dependent ubiquitination. The F-box proteins are divided into 3 classes: Fbws containing WD-40 domains, Fbls containing leucine-rich repeats, and Fbxs containing either different protein-protein interaction modules or no recognizable motifs. The protein encoded by this gene was previously referred to as FBX30, and belongs to the Fbws class; in addition to an F-box, this protein contains 7 tandem WD40 repeats. This protein binds directly to cyclin E and probably targets cyclin E for ubiquitin-mediated degradation. Mutations in this gene are detected in ovarian and breast cancer cell lines, implicating the gene's potential role in the pathogenesis of human cancers. Multiple transcript variants encoding different isoforms have been found for this gene. [provided by RefSeq, Mar 2012] (NCBI Entrez Gene Database, 55294)

Increased expression (250):
CASP10, HPRT1, IFRD2, E2F2, PI3, IL13RA2, FGFBP1, UPP1, FKBP11, NVL, DUOX2, KRT16, LTF, CDA, S100A9, GAL, DLST, STAT4, FAM30A, CXCL13, IGFBP2, FST, REG3A, BANK1, MALL,
S100A7, AIM2, RHOH, LGALS13, PPBP, BUD23, ETHE1, RPL36, PLTP, SLC2A5, ASS1, PRPF4, BIRC5, TPD52, PWP1, CD320, PRPS1, RHCG, MZB1, RPL14, SSR4, SNRPD2, CDC42, DNTT, CD48,
ERP29, ENO2, CTSZ, CXCL14, PGGHG, CD59, RPS5, MRPS12, PLK1, CD2, ADPRM, CD8A, PRMT1, NT5DC2, IFITM1, IL32, ABITRAM, TRAPPC3, CLCA4, TLK2, LTB, COPE, TCL1A, CXCL1, RPL35,
SLC6A8, CRABP2, SLC16A1, LCN2, ANKS1B, MYBPC1, MRPS16, EIF3K, NKX2-1, CD79A, ATG3, TPM4, SPRR1A, CD19, REG1B, NELL2, PLAU, SPRR1B, RBM34, CYB561, PRDX4, PGAM1, ID3, PCSK1N, HOXD11,
MDFIC, FOSL1, CLDN4, FPGS, POLR2L, TNFRSF12A, CCDC85B, MCOLN1, ZFP36L2, DSG3, FASTKD1, REG1A, SCO2, MAL, USP18, ECM1, CNPY3, PIGR, TOMM22, PPA1, SNRNP40, CD3D, SUGCT, HMG20B, TIMM9,
TFF1, RPL29, ZNF430, GNLY, AOC1, EPHB4, IMPDH2, DNAJB9, RCAN1, CXCL3, TXNIP, POU2AF1, RIOK3, ARPC1A, TMEM38B, AK1, SMAGP, OASL, FCMR, CCNB1IP1, DDX39A, ZNHIT1, ATP5F1D, DLEU1, CCL8,
MMP10, IFT57, LYPD3, UBE2G2, GRWD1, LPAR6, ACTC1, MMP3, HOXD10, GPRC5A, POLR2J, NEFH, SRC, INHBA, SLC35F2, MME, DNASE2, HDHD3, THEMIS2, QRSL1, EIF3E, EIF3I, KRT14, ATP6V1G1, EEF1B2,
PRPF19, LPIN1, TAGLN2, DES, EVI2A, BLVRB, GZMA, S100A8, RTN2, UFM1, QTRT1, NSMF, CETN2, PDAP1, H2AC6, C1QBP, IL15, AHCY, ACP5, CTSK, PIM1, RBM38, XIC, IVL, DDR2,
CCL18, PDZK1IP1, ODAM, TRAPPC6A, MRTO4, RAB5C, BLNK, MED6, KLF6, ST6GALNAC4, CRYAB, CD177, BAG2, APH1A, SRM, IL7R, JPT1, TAF10, NPM3, RNF125, VPREB1, ACTB, ATG5, ZNF593, L1TD1,
NAT1, SIDT1, COMP, TRIP6, GSTZ1, MFAP2, TARP, CD38, NAMPT, PHF11, ZNF586, SLCO4A1, ASF1B, PLEK2, COMMD3, INA, CIAO3, RNASEH2A, PTK7, HOXB13, MTR, PYCARD, ATF3, SLC25A6, NOC3L

Decreased expression (250):
PCNA, SERPINA1, FGG, CYP4B1, IL1R1, AKR1C2, DNAJA3, COL3A1, GATM, FRY, AKR1C1, KRT23, AKR1C3, UGT2B28, BEX1, PEG3, LMO2, CFB, MGLL, SYBU, LRRC17, ADGRL2, A2M, TIMP1, GPC3,
PAPSS2, RASSF2, COL1A2, SLC24A3, NCALD, PLCB1, AGTR1, MSLN, MEIS2, DPYSL3, AGT, DHCR24, HAL, TM4SF1, PLAT, MAF, ANO1, CPE, DYNLL1, SPRED2, BTBD3, PLSCR4, SCGB1D2, KRT19, LIMCH1,
TNS3, PDZD2, DDX42, SLC2A10, SOBP, CP, MANSC1, CPB1, EPHX1, ZFP36L1, RHOBTB3, ITM2A, C7, NID1, ANKS1A, FGA, COL4A5, DLK1, SCGB2A1, MEIS1, DKK3, PDGFD, ZBTB16, FGB, SLC26A2,
CFH, MATN2, GREB1, MLPH, FN1, ROBO1, LGALS3, CRISP3, NACC2, ADAMTSL3, ALDH1A1, NOTCH2, TPPP3, MYOF, ADAM9, VCAM1, NCOA1, ABCD3, PDGFC, C3, SPRY1, MBNL1, SCARB2, NCOA3, CDH2,
CADM1, SPARC, AZGP1, SEMA5A, PID1, PHACTR2, PCDH17, PDGFRA, SERPINA6, TSPAN7, PBX1, PON2, SERPINA5, WWTR1, ARHGEF40, KIF16B, PDZK1, APOA2, CAMSAP2, APOB, COL15A1, TFPI, SNX7, TFRC, ALCAM,
EMP2, PTPRN2, ZMIZ1, SOX9, CFI, FGFR1, JAG1, B4GALT5, OXTR, ARG1, MAP4K4, DHRS2, ABLIM1, CPD, GAREM1, SORBS1, ATXN1, APBB2, CHSY1, LIMS1, CLU, ALB, CTSA, CDH5, TOX,
ARHGAP29, RGS5, FGFR3, LDB2, IFI27, EPCAM, TPBG, BMPR1A, GSTA1, THBD, UGDH, NPY1R, SCNN1A, MUC16, CRP, CLEC3B, BICC1, ABCC1, HACD3, SYNE1, F3, PTPRD, LSM5, ADIRF, PHLDA1,
RELN, SCGB2A2, TOX3, SMARCA2, RAI2, SLC16A4, ZNF512B, SELENOP, TMX4, ARID4A, SPARCL1, RAPGEF5, RPS6KA2, CES1, AHSG, QKI, TLE4, COBL, GASK1B, NR2F2, PMP22, GUCY2C, C14orf132, AGR2, FBXL7,
SOSTDC1, FKBP1B, ERBB4, PTPRE, TMEM100, CLIC5, PLA1A, PANK2, DCN, ABHD2, WFS1, STK10, PFKFB3, WLS, TACSTD2, ASAP1, TMT1A, SLIT2, XPNPEP1, MGP, SRGN, C4BPA, ADD3, AQP1, TFF3,
SORL1, PROM1, GGH, ABAT, ANPEP, ORM1, CHN2, NOTCH2NLA, TRIM22, LYZ, FAM114A1, APOA1, FILIP1L, OGN, GFRA1, MARCKS, TYRP1, IL20RA, VCAN, MACF1, BCL6, FGL1, ADGRG6, KCNE4, TMEM131

Link: https://ncbi.nlm.nih.gov/gene/55294
